Circulating Donors Previously Dengue GSE87505 1
Homo sapiens, Enrichr library RNAseq Automatic GEO Signatures Human

Study: GSE87505
Set type: genes differentially expressed between conditions of a GEO RNA-seq study

Up-regulated or higher (250):
ABTB1, ADAM8, ADISSP, AKR7A2, ALDH16A1, ANAPC11, ANXA6, AP1M1, APEH, ARF3, ARFRP1, ARHGAP45, ARL2, ARMC6, ARPC1B, ATIC, ATP5F1E, ATP5MC1, ATP5MF, ATP6V0E1, BANF1, BCAP31, BCAT2, BCKDK, BST2,
BTN3A2, C19orf25, C2orf68, CAPN1, CAPZB, CCDC107, CCDC167, CCND3, CCS, CCT7, CD53, CDC25B, CDIPT, CDK2AP2, CHID1, CHMP6, CISD3, CKLF, CNPY2, COLGALT1, COPE, COPZ1, COQ4, CORO1A, CRIP1,
CSK, CSTB, CTDSP1, CYB5R3, CYBC1, DAD1, DCAF7, DEGS2, DGKZ, DUSP23, DUT, ECH1, ECHS1, EDF1, ENO1, ERI3, ESYT1, FAM117A, FAM174C, FBXW5, FCMR, FDPS, FERMT3, FGD3, FKBP2,
FLII, FLOT2, GABARAPL2, GALK1, GLIPR2, GPAA1, GPSM3, GRN, GSDMD, HIKESHI, HMG20B, HMOX2, HSPBP1, ICAM2, IFI35, IGFLR1, ILK, IMPDH1, INTS11, IRF3, JOSD2, JSRP1, KLHDC3, LAMTOR1, LAMTOR2,
LAMTOR4, LAT, LCK, LDLRAP1, LMF2, LPXN, LRCH4, LYPLA2, M6PR, MAD1L1, MAF1, MAST3, MED16, MGST3, MICOS13, MPG, MRPL24, MRPS34, MVP, NAA38, NDUFA11, NDUFA3, NDUFAF3, NDUFB1, NDUFB2,
NDUFS7, NEDD8, NELFB, NHERF1, NHP2, NUBP2, NUDT22, OAZ1, PARP10, PDCD6, PDIA4, PDLIM2, PEPD, PFKL, PFN1, PHB1, PIH1D1, PLD3, PLEKHJ1, PMVK, PNKD, PNPLA6, POLD2, POLD4, POLR2E,
POLR2L, POP5, PPIA, PPP1CA, PRDX3, PREB, PRELID1, PRICKLE4, PRMT1, PSENEN, PSMB10, PSMB3, PSMB9, PSME2, PTGES2, PTPA, PTPRCAP, PYCARD, PYCR2, RAB1B, RAB28, RAB4B, RAC2, RER1, RGS19,
RIPOR2, RNF167, RPN1, RPS6KA1, RPS6KA4, RPUSD3, RUVBL2, SAC3D1, SELENOH, SELPLG, SEPTIN1, SHISA5, SHKBP1, SIGIRR, SIGMAR1, SKIC8, SLC25A11, SLC35H1, SLC38A10, SLX1A, SNRPN, SNX17, SPN, SPRYD3, ST6GAL1,
STN1, STRA13, STUB1, SYNGR2, SYTL1, TADA3, TALDO1, TAP1, TBC1D10C, TBCB, TEX264, TIMM13, TMBIM6, TMC6, TMED9, TMEM141, TMEM250, TMEM258, TNFSF12, TOMM6, TPI1, TRAC, TRADD, TRAF3IP3, TRAPPC1,
TRIM27, TRPV2, TSC22D4, TUFM, TWF2, TXN2, UBE2L6, UBL7, UBXN11, UCP2, UNC13D, UNC45A, UQCC3, UQCR11, VAMP8, VKORC1, VOPP1, VPS28, VSIR, WAS, WBP1L, WDR54, YIF1A, YIF1B, ZAP70

Down-regulated or lower (250):
YPEL5, STK17A, BCL6, SYAP1, PPIL4, CHORDC1, EP300, OGA, CASP8, KRR1, ZNF267, SAT1, BTAF1, PCGF5, GNAS, BTG3, PRRC2C, DDX24, PPM1N, YME1L1, ARRDC3, ATG3, RLIM, WAC, CENPC,
CDC37L1, HNRNPH3, HSF2, FBXO7, RLF, DNAJA1, ECD, GPATCH2L, PPP2CA, TAF1D, AP000769.1, ANKHD1, HMGB2, BUD31, CHD1, RAD23B, RP11-437B10.1, TSC22D2, HSPA5, RNF38, RELL1, SMAD7, RWDD1, TAX1BP1, RGS1,
RGPD6, CCNL1, COPB1, KLHL24, SAMD8, GTF2B, TOR1AIP1, IKZF5, PCM1, SCAF11, RGCC, SUPV3L1, SMARCA5, UBQLN1, NAA16, ZNF207, PGM5P2, BLTP1, TBC1D15, KIF5B, SRRM1, RPL23AP38, SREK1, SNRPA1, RSRC2,
ARID4A, RAB30, IDS, TMF1, ATP9B, SH3D19, UHRF2, BACH1, KMT2C, RP11-16E23.4, UBE2D3, PRPF40A, DCUN1D3, H3-5, SPRTN, RBM34, KIF20B, AC006509.7, RBM39, USP3, ACBD3, FTH1P12, AHCTF1, RB1CC1, RP11-113I24.1,
STRAP, INO80D, KRAS, MIER1, CSNK1E, MED26, SNW1, HNRNPD, RNMT, ZC3H15, CHD2, AFF4, SLC71A1, RIOK3, ETF1, CRY1, BLOC1S6, PNPLA8, SAR1A, DCP1A, SYF2, SETD2, CLK4, PHF3, NIPBL,
PSMD12, H3-3B, AMFR, PIGA, EML4, KDM2A, EIF4A2, MED13, USP15, NUP98, SUCO, MAP3K2, CDV3, RO60, HELZ, CHD6, PPM1A, PHC3, SKIL, GABPB1, RANBP2, ANGEL2, EEF1A1P1, GABBR2, HECTD1,
CCNH, SENP2, CCDC186, CDC5L, DDIT3, PNO1, TSC22D3, RPS6KB1, RP11-256K7.1, YTHDF3, CAMK2B, ZNF326, ZNF292, AP1G1, NPFFR1, POLB, MTHFD2P1, PDGFA, GNA13, ZNF791, WTAP, SRSF3, SDCBP, CEMIP2, CHST5,
SSB, HAUS3, MDM4, GGNBP2, TOR1AIP2, MCL1, TRA2A, MIA3, CDK17, EEF1A1P17, C18ORF21, ADAMTSL3, RP1-249H1.3, GRM3, RAB8B, RPS3AP6, RAE1, WBP11, YTHDC1, SMARCA2, KMT2E, THUMPD3, BLTP3B, ESCO1, VIRMA,
ELF1, ARID4B, DIS3, AZIN1, DDX6, RP11-496H15.2, SMC5, SRSF7, FNBP4, SLC25A36, FHIP2A, FTH1P5, PTP4A1, COPS2, SBDS, SRSF10, NUP54, CSDE1, RNF19A, JMJD1C, DHX15, IDI1, DDX1, ZNF800, ELL2,
BCLAF1, DHX8, CTNNAL1, UBXN7, DBF4, HSPA9, ANKRD36C, RICTOR, ZNF644, TIPARP, TSPYL2, EPC1, SBDSP1, RPL21P41, WHAMM, YIPF5, MATR3, RP11-25I15.1, SRSF11, NPM1P26, CNOT8, RAB1A, CEBPZ, RPAP2, DUSP10
